POTEF
Homo sapiens, CM4AI KOLF21J CRISPRi Gene Perturbation Atlas, Harmonizome

Up-regulated genes (244):
ABCG8 ACY3 ADAT3 ADGRB1 ADH6 ALDOB ALKAL1 ALX4 ANKRD34C APBB1IP AQP8 ARRDC2 ASCC1 ATP5F1C B3GNT3 B4GALNT2 BATF3 BCL2A1 BEST1 BHLHE22 BMX BNC1 BTK BTN1A1 C10orf105
C11orf87 C12orf71 C1orf105 C4orf50 CA1 CACNG1 CALR3 CATIP CCDC152 CCDC178 CCDC83 CCNB3 CD160 CDC123 CDH17 CFP CHST11 CIITA COX6A2 CPA5 CRH CST1 CST4 CXCL2 CYP2C18
CYP7A1 DAO DCUN1D2 DOCK5 DRD2 DRP2 EDN3 EFHB EIF2S3B EMP1 ERICH6B FAM133B FAM151A FAM181B FAM221B FATE1 FBXL8 FBXO43 FGF10 FSHR FUT5 GAD2 GATA1 GET4 GGCT
GLYATL1 GLYATL3 GNG8 GOLGA6L4 GPR55 GPR75 GPX2 GRAPL GREM1 GRXCR2 H3-5 H4C14 HAVCR2 HCFC1R1 HEATR9 HELT HMX1 HNRNPR HNRNPU HORMAD2 HTR1B HTRA3 IFIH1 IFIT2 IL36B
ILRUN IRF8 ITIH2 JSRP1 KCNA7 KDM5A KLF1 KLK4 KLLN LGR5 LNP1 LOC114841035 LPAR5 LTB MC1R MEOX2 MEPE MMP12 MOBP MOS MPP4 MPPED1 MRAP MS4A4E MUC20
NAA11 NAT2 NCAM2 NEU4 NFYA NLRP10 NLRP14 NOTCH2NLB NPY2R NSUN7 NUDT18 NUTM2D OCM OLIG2 OR2A7 OR8D4 OSTN PCDHA4 PCDHAC1 PCDHB12 PCDHGA7 PKD2L1 PKP1 PLEK2 PMAIP1
PPP1R3G PRG4 PRICKLE4 PRR20G PSKH2 PSMA8 PTPN22 PUS7L RAB29 RAP1GDS1 RAPSN RASA4B RBM20 RCC1 RGS11 RGS9BP RHOT2 RHOXF2 RHPN1 RINL RLN1 RNF112 RNF17 RNF224 ROMO1
RPUSD2 RTBDN RTN4RL1 S100A14 SBF2 SCAPER SCN2B SDR42E2 SERPINA11 SERPINA5 SERPINB3 SH2D7 SHISA3 SIGLEC9 SIX1 SLC10A6 SLC22A8 SLC35F4 SLC36A3 SLC36A4 SLC9A7 SMPX SNRPC SPAG6 SPATA46
SPMIP10 SPMIP11 ST6GALNAC2 STOML1 STX11 STX12 TAS2R13 TAS2R31 TBATA TCN1 TENT5D TGM7 THBD TLR8 TMED6 TMEM132D TMEM204 TMEM217 TMEM229A TMT1A TNFRSF13B TNFRSF13C TNFRSF6B TPPP TRIM22
TRIM29 TRPC6 TRPC7 TSGA13 TTC36 TWIST1 TWIST2 UPK3A USP51 UTS2B VCX3B VXN XKR3 ZAP70 ZAR1L ZBED6 ZCCHC12 ZCCHC18 ZNF831
